# Darinaparsin_COLO 205

Organism: Homo sapiens
Source: Harmonizome dataset Tahoe Therapeutics Tahoe 100M Perturbation Atlas
Set type: drug perturbation
Association: gene-drug perturbation associations by differential expression of gene following drug perturbation
Measurement: gene expression by RNA-seq

Darinaparsin perturbation in COLO 205 cell line (Tahoe Therapeutics)

Increased expression (100):
LMO7, DNAJC15, CYP3A5, INTS6, SQSTM1, SPTBN1, SMAD3, EFNB2, PLSCR2, ZSWIM6, HSPA5, CTNNA1, MYO1E, GULP1, GCLC, TOX3, NFAT5, KYNU, HCN1, ERN1, DST, DSPP, CATSPERB, SIPA1L2, FNIP2,
POF1B, KLF5, ERRFI1, LAMB3, SHB, ANXA2, AHNAK, OAS2, SP100, APOL1, VCL, CXCL8, RFFL, PARP14, VPS37B, TLE4, LRCH1, ENOX1, SDC4, UTRN, ELOF1, STAT1, MYH9, UBR5, HNRNPA2B1,
H1-0, PLOD2, TNFRSF21, NCOA7, MUC20, HKDC1, CDH17, PRELID2, CAPN8, DUSP10, EREG, NABP1, DIP2B, LPP, MEIS2, EZR, AREG, RDH10, SEMA4B, DPP4, TNFRSF10B, DOCK1, SLC9A1, PTPN22, SLC2A1,
ASPH, CRIM1, DDX5, TRIM2, PDLIM5, APLP2, RNF213, PDZD8, PPARGC1A, PPP1R15A, STX3, KRT23, OAS1, CEMIP, HOMER1, CCDC146, RMND5A, SPTAN1, NPSR1, LURAP1L, CFLAR, ZNF518A, ANKRD10, CAMK2D, SLC38A2

Decreased expression (100):
- B2M (beta-2-microglobulin)
- EPSTI1 (epithelial stromal interaction 1)
- LYZ (lysozyme)
- TPT1 (tumor protein, translationally-controlled 1)
- PTMA (prothymosin alpha)
- N4BP2L2 (NEDD4 binding protein 2 like 2)
- LCN2 (lipocalin 2)
- RPS6 (ribosomal protein S6)
- HLA-B (major histocompatibility complex, class I, B)
- CHST11 (carbohydrate sulfotransferase 11)
- RPL35A (ribosomal protein L35a)
- FTL (ferritin light chain)
- RPL23 (ribosomal protein L23)
- ZMYND8 (zinc finger MYND-type containing 8)
- TMSB10 (thymosin beta 10)
- RABGAP1L (RAB GTPase activating protein 1 like)
- C6orf132 (chromosome 6 open reading frame 132)
- TXNIP (thioredoxin interacting protein)
- IFI27 (interferon alpha inducible protein 27)
- EGR1 (early growth response 1)
- POTEF (POTE ankyrin domain family member F)
- SPATA13 (spermatogenesis associated 13)
- GAPDH (glyceraldehyde-3-phosphate dehydrogenase)
- BCLAF1 (BCL2 associated transcription factor 1)
- NDRG1 (N-myc downstream regulated 1)
- IFI6 (interferon alpha inducible protein 6)
- ASH1L (ASH1 like histone lysine methyltransferase)
- PCCA (propionyl-CoA carboxylase subunit alpha)
- MX1 (MX dynamin like GTPase 1)
- EIF1 (eukaryotic translation initiation factor 1)
- PLA2G2A (phospholipase A2 group IIA)
- P4HB (prolyl 4-hydroxylase subunit beta)
- HLA-A (major histocompatibility complex, class I, A)
- RPL34 (ribosomal protein L34)
- RPL19 (ribosomal protein L19)
- RPLP1 (ribosomal protein lateral stalk subunit P1)
- RPS19 (ribosomal protein S19)
- RPS8 (ribosomal protein S8)
- UFM1 (ubiquitin fold modifier 1)
- MT2A (metallothionein 2A)
- RPS27 (ribosomal protein S27)
- COG6 (component of oligomeric golgi complex 6)
- CCNL1 (cyclin L1)
- HM13 (histocompatibility minor 13)
- MPHOSPH8 (M-phase phosphoprotein 8)
- PABPC1 (poly(A) binding protein cytoplasmic 1)
- OARD1 (O-acyl-ADP-ribose deacylase 1)
- PMP22 (peripheral myelin protein 22)
- ANKHD1 (ankyrin repeat and KH domain containing 1)
- RPL31 (ribosomal protein L31)
- SRRM2 (serine/arginine repetitive matrix 2)
- EPHB2 (EPH receptor B2)
- AHI1 (Abelson helper integration site 1)
- SLC38A1 (solute carrier family 38 member 1)
- PTEN (phosphatase and tensin homolog)
- RPL26 (ribosomal protein L26)
- RAB6A (RAB6A, member RAS oncogene family)
- PAN3 (poly(A) specific ribonuclease subunit PAN3)
- ZBTB20 (zinc finger and BTB domain containing 20)
- S100A6 (S100 calcium binding protein A6)
- AKAP9 (A-kinase anchoring protein 9)
- SCARB1 (scavenger receptor class B member 1)
- BTBD9 (BTB domain containing 9)
- FTH1 (ferritin heavy chain 1)
- VEGFA (vascular endothelial growth factor A)
- TNS4 (tensin 4)
- NF1 (neurofibromin 1)
- S100A9 (S100 calcium binding protein A9)
- RPL9 (ribosomal protein L9)
- MAP7 (microtubule associated protein 7)
- PRRC2C (proline rich coiled-coil 2C)
- IFITM3 (interferon induced transmembrane protein 3)
- RPS24 (ribosomal protein S24)
- ACBD3 (acyl-CoA binding domain containing 3)
- RPL11 (ribosomal protein L11)
- ANKRD11 (ankyrin repeat domain 11)
- RPS12 (ribosomal protein S12)
- TMC5 (transmembrane channel like 5)
- ELF3 (E74 like ETS transcription factor 3)
- TAOK3 (TAO kinase 3)
- HSPA9 (heat shock protein family A (Hsp70) member 9)
- RBCK1 (RANBP2-type and C3HC4-type zinc finger containing 1)
- RBM26 (RNA binding motif protein 26)
- IGFBP3 (insulin like growth factor binding protein 3)
- RPS29 (ribosomal protein S29)
- RHOBTB3 (Rho related BTB domain containing 3)
- MON2 (MON2 regulator of endosome-to-Golgi trafficking)
- RPS3 (ribosomal protein S3)
- PARP4 (poly(ADP-ribose) polymerase family member 4)
- ZFP36L1 (ZFP36 like 1 zinc finger CCCH-type)
- ZNF207 (zinc finger protein 207)
- MAP3K5 (mitogen-activated protein kinase kinase kinase 5)
- ZNF609 (zinc finger protein 609)
- ISG15 (ISG15 ubiquitin like modifier)
- ATF4 (activating transcription factor 4)
- FUT8 (fucosyltransferase 8)
- CD46 (CD46 molecule)
- TMEM165 (transmembrane protein 165)
- MED13L (mediator complex subunit 13L)
- UBR2 (ubiquitin protein ligase E3 component n-recognin 2)
